# G-Protein Coupled Safeguards Carcinomas GSE111932 1

Organism: Homo sapiens
Source: Enrichr library RNAseq Automatic GEO Signatures Human
Set type: genes differentially expressed between conditions of a GEO RNA-seq study

Up-regulated or higher (250):
AC007325.2, AC007325.4, ACKR3, ADIRF, AGR2, AHNAK2, AHR, ALDH1L1, ALDH3A1, ALDH3A2, ALPP, ALX4, ANK1, ANKUB1, ANXA8, ANXA8L1, AQP3, ARL8A, ARRB2, ARSD, ARTN, AUTS2, BLCAP, BMP7, BST2,
BTG3, BZW2, C1orf21, CA2, CALML3, CAMK4, CARD14, CAV1, CCL2, CD70, CD9, CDK9, CEBPA, CELSR2, CERS4, CFH, CHMP2B, CKMT1B, CLDN1, CLU, CNOT9, CNTNAP3B, COL17A1, CRIP1, CRIP2,
CROT, CSTA, CTSB, CX3CL1, CXCL8, DAB2IP, DDIT4, DDX60, DSC3, DSG3, DSP, DUOX1, DUOXA1, DUSP6, DYNC2I2, EFS, ELF3, EMP2, F2R, FADS3, FAT2, FGFBP1, FGFR3, FHAD1, FLOT2,
FST, FTH1, FXYD3, GBP1, GJA1, GLUL, GOLGA2, GPC1, GRK2, GRTP1, GSTP1, H2BC12, HCAR2, HERC5, HOXD10, HR, HS6ST1, ID1, ID3, IFFO2, IFI16, IFI27, IFI44, IFI44L, IFI6,
IFIT1, IFIT2, IFIT3, IFITM1, IFITM3, IGF2BP2, IGFBP3, IMPA2, INSR, IRF9, ISG15, JAG1, JAG2, KCNJ15, KCTD12, KCTD15, KDM1A, KIAA0040, KLF13, KLHL13, KREMEN1, KRT13, KRT14, KRT15, KRT16,
KRT17, KRT4, KRT5, KRT6A, KRT6B, KYNU, LPAR3, LRRC7, LY6D, LYPD6B, MARK1, MATN2, MCC, MEIS2, MLF1, MMP1, MMP10, MMP13, MT1X, MX1, MYL9, NDRG2, NECTIN1, NGFR, NHERF1,
NOTCH1, NOTCH3, NRG1, NRP2, NTRK2, NXN, OAS1, OAS2, OAS3, OASL, ODF2, OLR1, P2RY1, PADI3, PARP9, PCDH7, PCSK5, PDGFA, PDLIM1, PDPN, PDZK1, PERP, PFKFB3, PKP1, PLAT,
PLSCR1, PLSCR4, POLR1F, PPFIBP2, PRDX5, PTGES2, PTHLH, PTPN13, PTPRU, RAB38, RAPGEFL1, RMND5A, RNF43, RSAD2, RUNX3, S100A14, S100A2, S100A8, S100A9, SAMD9, SAMHD1, SAT1, SCARA3, SCD, SCNN1A,
SCPEP1, SEMA3F, SEMA6B, SESN3, SET, SH3PXD2A, SIPA1L2, SLC22A23, SLC25A43, SLC2A8, SLC3A2, SLC48A1, SLC7A5, SLPI, SMO, SOX2, SPRR1A, SPRR1B, SPRR3, SREBF1, ST6GALNAC2, ST6GALNAC4, STARD3NL, STOM, SYNPO,
SYT12, SYT8, TCF7L1, TEAD2, TFEB, TGFBI, TIPRL, TNFSF9, TNNI2, TNNT3, TNS4, TP63, TRIM22, TRIM29, TSHZ3, TSPAN13, UNC5B, URM1, VAV3, VHL, VSIR, VSNL1, WNT3A, ZNF385A, ZNF488

Down-regulated or lower (250):
ABHD5, ABLIM3, ACSL5, ADAM8, ADAMTS12, ADAMTS9, ADAP1, AFAP1L1, AGAP1, AL589743.1, AL590763.16, ANKRD1, ANXA6, AOX1, APOBEC3B, ARHGAP29, ARHGAP31, ARHGAP40, ARHGDIB, ARHGEF26, ARHGEF28, ARMH4, ASAP1, ASAP2, ASPH,
ATP2B1, AXL, BACE2, BLMH, BSPRY, C2CD2, C6orf15, CALB2, CARD9, CCBE1, CCDC69, CCND1, CCND2, CD274, CD44, CD74, CDA, CDC42EP1, CDH5, CGN, CHRNB1, CHST11, CNN3, COBL, COL6A1,
COL6A2, COL8A1, CORO6, COXFA4L3, CPZ, CSF2, CSGALNACT1, CST6, CTSS, CXCL14, CXorf49, CXorf49B, DAP, DBN1, DCBLD2, DCC, DDAH1, DDX60L, DENND2A, DLC1, DNAJC15, DNAJC6, DOCK9, DPF3, DPYSL2,
DUSP4, DUXAP9, DYSF, ELFN2, EPB41L2, EPHB6, ETS1, ETV5, EVI2A, EVI2B, FBN2, FHL1, FILIP1L, FLG, FLNC, FMNL1, FN1, FNBP1, FOSL1, FSTL1, FZD2, GAB2, GALNT10, GALNT6, GAS6,
GATA2, GGT1, GGT5, GPR176, GPRC5A, GPRC5B, HBEGF, HCLS1, HERC4, HHAT, HLA-A, HLA-B, HLA-DRB1, HMGA2, HMOX1, HPCAL1, HS3ST1, ICAM1, IGFBP4, IL1R2, IL27RA, IL32, INHBA, IRAK3, ITGB5,
ITPRID2, JCAD, KCNIP3, KIAA1549L, KIF3C, KLF6, KLK5, KRT7, KRT81, L1CAM, LACTB, LAMB3, LAMC2, LAPTM5, LPIN2, LPXN, LRRN4, LTBP2, MACF1, MAOA, MAP1B, MAP4K4, MAPKAPK3, MBOAT7, MCTP1,
ME3, MEGF9, MGAT5, MGLL, MICAL2, MN1, MUC20, MYH15, MYLK, MYO5B, NEGR1, NFE2L3, NKX3-1, NLRC5, NOG, NR2F2, NRP1, NT5E, OXTR, P4HA2, PAPSS2, PDCD1LG2, PDLIM4, PDZK1IP1, PGBD5,
PGF, PIK3CD, PKN1, PLAAT3, PLAU, PLAUR, PLEKHA6, PLK3, PNPLA3, PODXL, PPARG, PPP2R3A, PRMT2IP, PRRG1, PRSS8, PTTG1IP, PTX3, PXDN, QSOX1, RAB3B, RAB42, RAB43, RASA1, RFTN1, ROR1,
RP11-885L14.1, RPS6KA2, SAA1, SARDH, SCCPDH, SEMA7A, SERPINE1, SFXN3, SH3KBP1, SH3TC2, SLC12A7, SLC35F3, SLCO4A1, SLIT2, SMIM14, SMURF2, SPNS2, ST3GAL1, STARD13, STC2, STK40, SUSD2, SYT14, TBX3, TGM2,
THRB, TIMP2, TIMP3, TMEM132A, TNFRSF19, TNFRSF21, TNK2, TPM1, TRAF1, TRIM55, TSC22D2, TTYH3, TUBB2A, UACA, UGCG, UNC5A, UPP1, VAT1, VGLL1, VGLL2, VIM, VPS35L, WNT5B, ZNF292, ZNF703

Study: GSE111932
